Organism: Homo sapiens
Source: Harmonizome dataset NIBR DRUG-seq U2OS MoA Box Gene Expression Profiles
Set type: drug perturbation
Association: gene-drug perturbation associations by differential expression of gene following drug perturbation
Measurement: gene expression by RNA-seq

Increased expression (1):
- CHODL (chondrolectin)

Decreased expression (2):
- RILPL1 (Rab interacting lysosomal protein like 1)
- MAGED1 (MAGE family member D1)

Set: AC-36-FB52_0.1uM
Dose=0.1uM, (5R,8S)-7-[(2S)-2-[[(2S)-2-cyclohexyl-2-[[(2R)-1-propan-2-ylpiperidine-2-carbonyl]amino]acetyl]amino]-3,3-dimethylbutanoyl]-N-[(3S)-1-(cyclopropylamino)-1,2-dioxohexan-3-yl]-10,10-dimethyl-7-azadispiro[3.0.45.14]decane-8-carboxamide (Novartis, 25260326)
Link: https://pubchem.ncbi.nlm.nih.gov/compound/25260326
